Gene set: CPC014 VCAP 24H-hy-70061-10.0
Species: Homo sapiens
Database: Enrichr library LINCS L1000 Chem Pert
Set type: genes differentially expressed after treatment with a drug or compound
Resource: https://clue.io/

Up-regulated or higher (22):
CBFA2T2 ZNF586 DAXX CBLL1 P4HA2 ADCYAP1 RENBP PSME2 ANGPT2 GNB5 DNAJC9 CHIC2 FYN NOTCH1 CCND2 C2CD5 NRG1 ADAM17 CEP104 IMPG1 ODR4 OXCT1

Down-regulated or lower (7):
HHLA1, NALF2, MYBL2, AKT1, NUP133, ADAMTS7, CDKN1C
